Organism: Homo sapiens
Source: Harmonizome dataset Carcinogenome Chemical Perturbation Carcinogenicity Signatures
Set type: small molecule perturbation
Association: gene-small molecule perturbation associations by differential expression of gene following small molecule perturbation
Measurement: gene expression by L1000 assay

Increased expression (20):
- MLLT11 (MLLT11 transcription factor 7 cofactor)
- RELB (RELB proto-oncogene, NF-kB subunit)
- ABCC5 (ATP binding cassette subfamily C member 5)
- BACE2 (beta-secretase 2)
- ANO1 (anoctamin 1)
- GPER1 (G protein-coupled estrogen receptor 1)
- CYCS (cytochrome c, somatic)
- VGLL4 (vestigial like family member 4)
- NR1H2 (nuclear receptor subfamily 1 group H member 2)
- IKZF1 (IKAROS family zinc finger 1)
- CEP57 (centrosomal protein 57)
- HSPA1A (heat shock protein family A (Hsp70) member 1A)
- MAMLD1 (mastermind like domain containing 1)
- E2F2 (E2F transcription factor 2)
- DYNLT3 (dynein light chain Tctex-type 3)
- PXMP2 (peroxisomal membrane protein 2)
- PPARG (peroxisome proliferator activated receptor gamma)
- PNKP (polynucleotide kinase 3'-phosphatase)
- PIH1D1 (PIH1 domain containing 1)
- NUCKS1 (nuclear casein kinase and cyclin dependent kinase substrate 1)

Decreased expression (18):
CCNB2 PCNA TLCD3A GDF15 SLC35F2 EGF OXA1L CNDP2 KDM3A ABL1 BLCAP POLR2I CCDC86 CD320 ITGAE VDAC1 SQSTM1 NRIP1

Gene list: CRCGN012_HEPG2_24H:E14
cyclohexanone 20.8 um perturbation at 24 h in HEPG2 (Carcinogenome)
